# Hypoxia C0242184 mouse GSE2271 sample 446

Organism: Mus musculus
Source: Enrichr library Disease Perturbations from GEO
Set type: genes differentially expressed in disease samples or models against controls
Resource: http://www.ncbi.nlm.nih.gov/geo/

Up-regulated or higher (290):
1500004A13Rik, 1600014C10Rik, 1810014B01Rik, 2010109K09Rik, 2210419D22Rik, 2310047K21Rik, 2900026A02Rik, 6330500D04RIK, 7530414M10Rik, 9330151L19Rik, A430108E01RIK, A730017L22Rik, Abi1, Acss2, Actn3, AI450236, Ak3, Alad, Ampd3, Ap2m1, Apoa5, Aqp11, Arhgdib, Arhgef1, Arid2,
Arid4a, Arl5c, Armc5, Ash1l, Atf4, Atl2, AU015738, AU018829, AU020206, B2m, Baiap2l1, BB168363, Bcl9, Bmerb1, C230066K19RIK, C3, C78376, Camk1d, Cbr2, Cbx1, Ccdc124, Ccdc126, Ccnd3, Cct2, Cdk12,
Ceacam1, Celf2, Cep83, Cip2a, Cish, Clcn7, Clec4g, Clic4, Clip4, Cmah, Cmip, Cmss1, Cnot11, Col5a3, Cops8, Cotl1, Cox7b, Csf1, Csrp3, Cstb, Cyb5a, D19Ertd756e, Ddi2, Ddx21, Ddx50,
Dek, Dennd4c, Depp1, Dhrs7, Dnal4, Dnm1l, Dnmt1, Dsc2, Dtymk, Dync1h1, E430014B02Rik, Egln3, Eif4g1, Eif5a, Emsy, Ensa, ENSMUSG00000072684, Esyt2, Ets2, Fabp3, Fads1, Faf1, Fam107a, Fcrl1, Flnc,
Foxo1, Foxp1, Rufy3, Fyn, Ganab, Gdi1, Gdi2, Gipc1, Gm5088, Gnpat, Got2, Gramd2b, Gstm6, Gys1, H19, H2-Q6, H2-Q7, Haghl, Hcfc2, Hdac1, Higd1a, Hnrnpf, Hnrnpk, Hnrnpu, Homer2,
HSP110, Idh2, Ikzf5, Ints13, Ints5, Ipo4, Irak1, Itpkb, Itpr1, Kat2a, Kdm1a, Klc1, Kpnb1, Krr1, Krt8, Ldah, Ldlr, Lilrb4a, Lin7c, Lman1, LOC100039483, LOC100042603, LOC100043293, Lpl, Lrfn3,
Lrrfip1, Ly6e, Magt1, Malat1, Map2k3, Map4k4, Mars2, Mbnl1, Med17, Mef2a, Metap1d, Mfap1a, Mir142hg, Mlc1, Mrpl3, Mrpl40, Msantd1, Myh3, Myh8, Myl7, Ncor2, Nde1, Ndrg1, Ndufa10, Nek6,
Nop56, Nsrp1, Nucleolin, Obsl1, Odf2, P4hb, Pafah1b3, Pak1ip1, Palld, Papss2, Parm1, Pcyt2, Pdk4, Pdlim5, Pds5a, Phc3, Ppargc1b, Ppil1, Ppm1k, Ppp1r14b, Ppp1r1a, Ppp1r7, Ppp2r5c, Prkar1b, Prkrip1,
Prl2c3, Prr14, Psmb11, Psmb8, Psmd12, Pspc1, Qrsl1, R3hdm1, R3hdm2, Rabepk, Rap1b, Rasa3, Rbck1, Rbm25, Rbm38, Rcor1, Rgs5, Rmnd5a, Rnf139, Rnf181, Rnf34, Rock1, Rpl4, Rpl6, Rps11,
Rsl1d1, Rtl8a, Scand1, Scgb3a2, Sec24d, Sema3a, Serinc1, Sgcb, Shprh, Sipa1l2, Ska1, Slc16a1, Slc16a5, Slc20a2, Slc71a2, Smarcad1, Smim15, Snrnp200, Sntb2, Sp110, Spop, Spryd7, Srl, Srpra, Srrm2,
Srsf4, Stap2, Stard10, Stat3, Sun2, Svil, Sympk, Sypl2, Tex2, Tex9, Tfpi, Thbd, Timp3, Tln2, Tmem131l, Tmem184a, Tmem186, Tmprss6, Tob2, Top1, Tpr, Trbv13-2, Trf, Trp53inp2, Ttc3,
Txk, Uba1, Ubxn4, Uchl1, Ulk1, Vta1, Wdr75, Xpnpep1, Zcchc2, Zdhhc1, Zfp280d, Zfp36l1, Zfyve16, Znrd2, Zxdb

Down-regulated or lower (310):
1500011B03Rik, 1700120C14Rik, 2310015A10Rik, 4833420G17Rik, 4930448O17Rik, 4933429H19Rik, 9530019H20Rik, Aass, Abhd17a, Abl2, Acad8, Ackr5, Acot13, Acsl3, AI225934, AI661180, Ajuba, Alas2, Aldh1a1, Alg8, Alx1, Amd2, Ampd2, Anln, Aoc1l2,
Arhgap28, Arhgef25, Arhgef4, Arl2, Arrdc4, Arsb, Atcayos, Atp2a1, Atp6ap1, Atp9a, AU015619, AW557046, Bbx, BC030867, BC046331, BC062115, Bgn, Bicc1, Bicdl1, Blvrb, Bnip3l, Bpgm, Braf, Btbd7, C1qa,
C230098O21Rik, C330046E03, Ca14, Ca4, Calcoco1, Capn5, Capzb, Ccdc66, Ccdc97, Cd63, Cdca7l, Cdca8, Cdh22, Cdkn1a, Cds1, Ceacam14, Cmtm3, Cmtm8, Cnnm1, Cnpy2, Col6a2, Copg2os2, Coq5, Ctbp2, Ctla2a,
Ctla2b, Ctnnal1, Ctps1, Ctps2, Cul4b, Cwf19l1, Cxcl10, Dbi, Dcn, Ddit4l, Ddx42, Defb8, Dio3os, Dmkn, Dnajc14, Dtx4, Dusp11, Dync1i1, Eea1, Egflam, Eif3k, Eln, Elp2, Emc3, Emcn,
Eme1, Emilin1, Emp1, Emx2, Entpd7, Esd, Fads3, Fam220a, Fam89b, Fbn2, Fech, Fetub, Fgfr2, Fkbp9, Flvcr1, Fmo5, Fnbp4, Fubp3, Fyb1, G6pc3, Gas1, Gdf9, Gfra3, Ghdc, Glrx5,
Gm8113, Gnpda1, Gpihbp1, Gps2, Gpx1, Grb10, Gtf2e2, Hba-x, Hbb-bh1, Hdac10, Hoxb6, Hoxc5, Hoxc9, Igfbp7, Il10ra, Imp4, Isg20, Itgb5, Itm2a, Itpa, Kdelr1, Mpp1, Kif22, Kxd1, Lancl2,
LOC100043585, LOC666215, Lrrfip2, Lsm2, Mad2l2, Map3k11, Mapk3, Mapt, Mbtps2, Mcm2, Med13l, Med31, Mfap4, Mgp, Mkln1, Mkrn1, Mms22l, Mpv17, Mrap, Mrpl16, Mrpl47, Mrps35, Mrrf, Msl3, Msto1,
Mtif2, Mxra8, Mycl, Myo5b, Napa, Ncald, Ncoa4, Ndc1, Ndufa1, Ndufc1, Nectin2, Nedd1, Nppb, Nqo1, Nr2f2, Nrarp, Nufip2, Nxf2, Oaz1, Id3, Ostf1, Otub1, Pam, Papola, Pcolce,
Pcolce2, Pdgfrb, Pdhx, Pdia2, Pdik1l, Pex16, Pf4, Pfdn5, Pfkp, Pgm1, Pi16, Pigyl, Plaat3, Plin5, Plxna3, Pnkd, Postn, Ppat, Prrg3, Prss23, Psmf1, Ptgds, Pygb, Qtgal, Rab23,
Rab4b, Racgap1, Ralgps2, Rbfox2, Rcc2, Ric8a, Rpia, Rplp1, Rps15, Rps20, Rps9, Rrm1, Sall4, Scrn3, Scyl1, Serpinb6b, Serping1, Sipa1l1, Six3, Slc15a4, Gda, Slc25a26, Slc29a1, Slc38a2, Sat2, Slc44a1,
Slc4a1, Slc4a2, Slc4a7, Slc52a2, Slc6a13, Smim7, Smoc2, Snca, Sox3, Sparc, Spc24, Spock2, Sri, Srprb, Srr, Sycp1, Sytl1, T2, Tax1bp3, Tbc1d20, Tbp, Tcf21, Tecrl, Tektip1, Tgds,
Tm4sf1, Tmeff1, Tmem101, Tmem174, Tmem256, Tmem53, Tmem64, Tnks, Topors, Trabd, Trak2, Trim11, Tspan14, Ttll12, Ttll9, Txnip, Tyrobp, Ubald2, Ube2l6, Ubn2, Ucp2, Ufm1, Upp1, Usp27x, Usp39,
Wasf3, Wdr47, Wdr5b, Whr1, Wrnip1, Yif1a, Zbtb48, Zfp414, Zwilch

Study: GSE2271
